Organism: Homo sapiens
Source: Enrichr library Old CMAP
Set type: genes differentially expressed after treatment with a drug or compound
Resource: http://www.broadinstitute.org/cmap/

Up-regulated or higher (100):
- ABL2 (ABL proto-oncogene 2, non-receptor tyrosine kinase)
- AKR7A3 (aldo-keto reductase family 7 member A3)
- AMIGO2 (adhesion molecule with Ig like domain 2)
- APAF1 (apoptotic peptidase activating factor 1)
- APOLD1 (apolipoprotein L domain containing 1)
- ASNS (asparagine synthetase (glutamine-hydrolyzing))
- ATP9B (ATPase phospholipid transporting 9B)
- BTRC (beta-transducin repeat containing E3 ubiquitin protein ligase)
- C1orf116 (chromosome 1 open reading frame 116)
- CACYBP (calcyclin binding protein)
- CBS (cystathionine beta-synthase)
- CCNG2 (cyclin G2)
- CDK10 (cyclin dependent kinase 10)
- CHAC1 (ChaC glutathione specific gamma-glutamylcyclotransferase 1)
- CHST5 (carbohydrate sulfotransferase 5)
- CLTCL1 (clathrin heavy chain like 1)
- COPA (coat protein complex I subunit alpha)
- CRYBG2 (crystallin beta-gamma domain containing 2)
- CTH (cystathionine gamma-lyase)
- CXCL2 (C-X-C motif chemokine ligand 2)
- CXCL3 (C-X-C motif chemokine ligand 3)
- CXCL6 (C-X-C motif chemokine ligand 6)
- CXCL8 (C-X-C motif chemokine ligand 8)
- DCTN1 (dynactin subunit 1)
- DDIT3 (DNA damage inducible transcript 3)
- DDIT4 (DNA damage inducible transcript 4)
- DEPP1 (DEPP autophagy regulator 1)
- DNAJB12 (DnaJ heat shock protein family (Hsp40) member B12)
- DNAJB9 (DnaJ heat shock protein family (Hsp40) member B9)
- EFEMP2 (EGF-like fibulin extracellular matrix protein 2)
- ELK4 (ETS transcription factor ELK4)
- FBRS (fibrosin)
- FBXL7 (F-box and leucine rich repeat protein 7)
- FNBP1 (formin binding protein 1)
- GABARAPL1 (GABA type A receptor associated protein like 1)
- GADD45B (growth arrest and DNA damage inducible beta)
- GBP2 (guanylate binding protein 2)
- GPR135 (G protein-coupled receptor 135)
- GUK1 (guanylate kinase 1)
- HABP4 (hyaluronan binding protein 4)
- HERPUD1 (homocysteine inducible ER protein with ubiquitin like domain 1)
- ICAM1 (intercellular adhesion molecule 1)
- IL1RN (interleukin 1 receptor antagonist)
- IL6 (interleukin 6)
- KLHL24 (kelch like family member 24)
- KMO (kynurenine 3-monooxygenase)
- KRT17 (keratin 17)
- KRT34 (keratin 34)
- LHX2 (LIM homeobox 2)
- LOC729991
- LRRK1 (leucine rich repeat kinase 1)
- LTB (lymphotoxin beta)
- MAGEF1 (MAGE family member F1)
- MAP2 (microtubule associated protein 2)
- MAP3K13 (mitogen-activated protein kinase kinase kinase 13)
- MMP13 (matrix metallopeptidase 13)
- MST1 (macrophage stimulating 1)
- MYO15B (myosin XVB)
- NFKBIB (NFKB inhibitor beta)
- NOP16 (NOP16 nucleolar protein)
- NPFF (neuropeptide FF-amide peptide precursor)
- NR4A1 (nuclear receptor subfamily 4 group A member 1)
- NUPR1 (nuclear protein 1, transcriptional regulator)
- PDE4DIP (phosphodiesterase 4D interacting protein)
- PIM1 (Pim-1 proto-oncogene, serine/threonine kinase)
- PLAG1 (PLAG1 zinc finger)
- PLEKHF1 (pleckstrin homology and FYVE domain containing 1)
- POU6F1 (POU class 6 homeobox 1)
- PPP4R4 (protein phosphatase 4 regulatory subunit 4)
- PRDM1 (PR/SET domain 1)
- PRDM2 (PR/SET domain 2)
- PRDX2 (peroxiredoxin 2)
- PRSS53 (serine protease 53)
- PSTPIP2 (proline-serine-threonine phosphatase interacting protein 2)
- PTGS2 (prostaglandin-endoperoxide synthase 2)
- PTPN11 (protein tyrosine phosphatase non-receptor type 11)
- PTPRR (protein tyrosine phosphatase receptor type R)
- RABGAP1L (RAB GTPase activating protein 1 like)
- RPA4 (replication protein A4)
- RUNX1 (RUNX family transcription factor 1)
- RUSC2 (RUN and SH3 domain containing 2)
- SAMD4A (sterile alpha motif domain containing 4A)
- SCD (stearoyl-CoA desaturase)
- SCN9A (sodium voltage-gated channel alpha subunit 9)
- SERPINE1 (serpin family E member 1)
- SLC4A7 (solute carrier family 4 member 7)
- SPIB (Spi-B transcription factor)
- STC2 (stanniocalcin 2)
- TBC1D2 (TBC1 domain family member 2)
- TGFB2 (transforming growth factor beta 2)
- THBD (thrombomodulin)
- TNFAIP3 (TNF alpha induced protein 3)
- TOM1 (target of myb1 membrane trafficking protein)
- TRIB3 (tribbles pseudokinase 3)
- UAP1L1 (UDP-N-acetylglucosamine pyrophosphorylase 1 like 1)
- UNC45A (unc-45 myosin chaperone A)
- WIPI1 (WD repeat domain, phosphoinositide interacting 1)
- ZFAND5 (zinc finger AN1-type containing 5)
- ZHX3 (zinc fingers and homeoboxes 3)
- ZNF76 (zinc finger protein 76)

Down-regulated or lower (100):
A1CF, AGPAT4, ATAD5, ATG10, B3GNT2, BAAT, BCL11B, C5, CAMKMT, CATR1, CDK20, CEMIP, CEP85, CEP97, CHMP6, CHST2, CHST8, CIDEC, CNTFR, CNTRL, CPAP, CWF19L1, CYP17A1, CYP2R1, DES,
ETV6, F2R, FAM86C1P, FGF23, FZD8, GABRA2, GDAP2, GJC1, GNA14, GPR68, GRPR, GRTP1, GTF2I, GUCY1A1, HAS2, HOXB13, IFI30, IL32, IL7, IQSEC2, ISYNA1, JHY, KL, KMT5A, LOC257152,
MBL1P, MED31, MPDU1, MRPL44, NAALAD2, NACA2, NHERF1, NOL10, OLFML2B, PALMD, PARPBP, PGGHG, PHEX, PLA2G7, PLEKHB1, PLPPR4, PPP1R3C, PRELID3A, PTCH2, RNF167, RNF43, RTL10, SCGB2A2, SCRN3, SELL,
SGPP1, SLC25A22, SLITRK5, SOX30, SPTLC3, SSBP3, ST6GALNAC2, SYNE2, SYNE3, SYNGR4, TGFBRAP1, THNSL2, TRAC, TUBA3C, TUBGCP5, UGT2B28, XRCC3, YIPF5, ZBTB38, ZC3H3, ZNF234, ZNF37BP, ZNF428, ZNF480, ZNF747

Gene list: thioridazine-5921
